Gene set: BRD-K37865504_-666_A375_6.0_h_10.0_um
Species: Homo sapiens
Database: Harmonizome dataset LINCS L1000 CMAP Signatures of Differentially Expressed Genes for Small Molecules
Set type: small molecule perturbation
Association: gene-small molecule associations by differential expression of gene following small molecule perturbation
Measurement: gene expression by L1000 assay

Increased expression (13):
1060P11.3, BAG3, CCN1, CHIC2, DNAJB1, FHL2, HMOX1, HSPA1A, HSPA6, HSPH1, PLAC8, TES, TXNRD1

Decreased expression (8):
COL6A3, HMG20B, IER3, IL6, PRAME, RAB31, TNC, VCAN
